Organism: Mus musculus
Source: Enrichr library Gene Perturbations from GEO
Set type: genes differentially expressed after knockdown, knockout, mutation or overexpression of the named gene
Resource: http://www.ncbi.nlm.nih.gov/geo/

Up-regulated or higher (250):
Cbln1, Rlbp1, 4930466K18Rik, Adamts15, Padi2, Slc18b1, Gm6297, Crlf1, Rnf125, Gdnf, 4930474N09Rik, Rnf182, Afp, Tmem151b, Vwa1, Crym, Sorcs2, 9430021M05Rik, Gfi1b, Alas2, Apba2, Ckb, Dleu7, Kcne3, Hsd11b2,
Cd83, Was, Actn3, Ofd1, Aadat, Foxn1, Antxr1, Osbpl5, Hba-a1, Gypa, Zfp946, Zfp160, Ttc39c, Pdlim4, Add2, Ahsp, LOC552908, Hspa2, Bnc1, GM20120, Hmgn5, Tmem74b, Malsu1, Zfp619, Frem1,
A230056P14Rik, Mcam, Shisa2, Cnmd, Smarcd3, B230214O09Rik, Dusp9, Adam11, Slc4a1, 9930017N22Rik, Slc30a10, Calml4, Lhx1os, S100a13, Myh7, Zfp605, AI504432, Tacstd2, Gata1, Klk5, Gm19696, Emx2, Zfp760, AI467606, Cd79b,
B430316J06Rik, Arfgef3, Crlf2, H2ac23, C030046G05, Tal1, Hbb-y, Megf10, Vegfd, 9430053O09Rik, Zbtb41, Lrif1, Cep290, Mybpc2, Cldn13, Cntln, Lhx1, Kel, Abcb6, Tubb4a, Ripply3, Epop, Dlx5, Jakmip3, St8sia6,
Neurod1, Ngrn, Hemgn, Tmem176b, Ap3b2, D2Ertd295e, Ctse, Ankrd9, Ppp1r27, Sema3g, Arrb1, Amph, Pltp, Tmem139, Dapk2, Pgcka1, Cldn22, Rccd1, Ptcra, 9030425P06Rik, Gm14326, Vat1l, Adamts8, Tmem98, Nr2f1,
Tmem86a, Taf6l, Gdpd3, Eppin, Ppp1r14a, Tafa5, Gypc, Tmem35a, Hba-x, Irx3, 9030625G05Rik, Pou3f3, Otx1, Kcnt1, Arhgdig, Zfp711, Cacng4, A930035D04Rik, Krt36, Vmn1r42, 5330423I11Rik, Fam107a, Eif2s3y, AI503316, Akr1c19,
2610021A01Rik, A930036K24Rik, Mlxipl, Thoc2l, Gstt1, Hbb-b1, Chst1, Clasrp, Slc30a2, Silc1, Synpo, Ncf4, Tslp, Pou4f1, Mettl15, Depdc7, Enc1, Acp5, Vwf, Fam169b, Ltf, 4930515G01Rik, Stac2, A430108E01RIK, F630007L15Rik,
Hook1, Apc, Pcdh1, C230007H23Rik, AI131651, Lypd3, AI956758, Zfhx4, Rec8, Bmp6, Itgal, Scn5a, BC048679, Asns, Slc2a10, Tifa, Drd2, Lockd, Hsd3b6, Hbb-bh1, A430102J17Rik, Tnfsf13os, AW146154, Tspoap1, Pantr1,
Pgf, Pcdh17, E130114P18Rik, Gjb2, Amer3, Cacna1h, Aldh1a3, St8sia3, Tmem87a, Espn, Fgl1, Dync2h1, Clnk, Plekha4, Nefm, Crnde, Slc27a2, Brip1, Dusp26, Tmem176a, Bhlhe22, Slc29a4, Mt2, Evx1os, LOC548102,
Gm17066, Ldhb, Slc26a4, Foxl2os, 4930422N03Rik, Oc90, Mkrn2os, Sinhcaf, 1110046J04Rik, Eya2, Basp1, Tnxb, Lactb, Clrn1, Sh3gl3, Ift74, BC026600, Liat1, Eva1a, Cpm, Vav3, Nicol1, Trp53i13, Fam219b, Sh2d5

Down-regulated or lower (350):
Anxa3, Jazf1, Pus7, Fhod1, Pm20d1, Rgs2, Nuak1, Eif2s3x, Zfp868, Cdh1, Cldn10, 2810043O03Rik, 9430027B09Rik, Gpx2, Pdzph1, Efemp1, Ppm1j, Nipal4, Serpina1b, Myot, Zc3h13, Tnip2, Atp10a, Zic1, Ca4,
Rad51c, Neurog3, Kcnc2, Dcaf10, Tulp2, Liph, Lratd1, Lypd6b, Alpk2, Fosl2, St3gal5, Gstt3, Lamb3, Dkk1, Pax8, Slc7a3, Gata3, Slc38a4, Lmo4, Spin2-ps2, Rasl11b, Gm11627, Svopl, Cpa6, Lum,
Mid1ip1, Zfp652, Kctd12, Gap43, Tirap, Nalcn, Ugt8a, Wls, Cpne8, Gas1, Itga6, Dnase1l1, Lsamp, Cntnap4, Prox1os, LHFP, Myzap, Crim1, Rnls, Spag1, Arf2, Svep1, Wnt5a, Gulp1, Fads2b,
Decr1, Ldhc, Fastkd1, Dner, Sox17, Rpa3, Tor4a, Irs4, Afg2b, Emilin2, Col11a1, Stmnd1, Tmem185b, Micall2, Mccc2, Rnf6, Nr3c2, Pth1r, B230213L16Rik, Abhd1, Perp, Nat2, Ccn2, Cela1, 1700100M05Rik,
Ptn, Gstt2, Pmp22, Gas2l3, Defa31, Acyp2, Sorcs1, 2010315B03Rik, Cntn6, Asb4, Gm9918, Man1a, Pdlim2, Mfsd6, Pof1b, Eea1, Alox8, Slc30a4, LOC100504348, Krt23, Thbs1, Gan, Cryab, Decr2, Txndc16,
Drgx, Semp2l2b, Klhl8, C130046K22Rik, Ska3, Lurap1l, Slc36a4, Ehhadh, Cnn2, Tspo, Apobec2, Gsr, Elf1, A730054J21Rik, Rab33b, Abhd3, Gcnt1, Igfbpl1, Adgra2, Cldn8, Kif26b, 2410024N13Rik, Dct, Cybrd1, Chmp2b,
Rnf135, Hacd1, Idi2, Bmyc, Sox2ot, Tagln, Chl1, Gna13, Gucy2e, Lin28a, Dsc2, Rgs10, Mia, Msx2, Taf1a, Cda, Dnase1, Hapln1, Ifitm3, Nxf7, Rnf128, Paqr6, Asah1, Slc44a3, Olfm2,
Manba, Plac8, Prr5l, Frrs1, Mamdc2, Dkk2, Irs1, Col4a5, Irs2, Mme, Dpp4, Lcp1, Spink2, Polr3g, Dmkn, Myo5c, Tmem278, Col14a1, Muc15, Enpp1, Prdm1, C79242, Ginm1, Gja4, Procr,
Maob, Zic2, Gdf10, Bcat2, Nipsnap2, Htra1, Smpx, Gtf2f2, D530037H12Rik, Pag1, Filip1l, Vwc2, Cfap300, Tubd1, Defa-rs2, Gm10461, Lrrtm1, Clec1b, Zswim7, Kera, Diaph3, Hyi, Npy, Tmppe, Ifi27l2a,
Cacna2d3, Bdh1, AI662501, Pthlh, Ceacam1, Glis3, Pon3, Cdh11, Sumf2, Olig1, Hoxd4, Gbx2, Ildr1, Eci3, Pcolce2, Il18, Itpa, Blnk, 2700046A07Rik, Pmel, BC006965, Tapbpl, 9330161L09Rik, Anxa2, Aldh1a1,
GM19729, Nrp2, Snx7, Lgr5, Prss56, Slc2a3, Oas1a, Vnn1, Cox7a1, Msx1, AI413582, Tle1, Klf6, Sstr1, Atp6ap2, Rab26os, Sgk1, Thg1l, Gpc2, Bmp4, 2200002D01Rik, Ppip5k1, Zcchc10, Hipk3, Rdh9,
Tsen15, Fst, Slc35f3, Fkbp9, Rspo3, Twist1, Sp8, Tmem14a, Rprm, Vegfc, 1110019D14Rik, Gorab, Pcolce, Col5a3, Colec12, Cnr1, Cers3, Dync1i1, Tgfb2, Ldoc1, Snhg3, Rdh11, Mecr, Col11a2, Tmem181c-ps,
Gm9895, Elovl1, Pyy, Th, Fosb, Radil, Bambi, Sox2, Vit, Lypd6, 2610002J23Rik, Mgll, Cyp46a1, Nxpe4, Apcdd1, Dipk2a, Gnptab, Ovgp1, Trim13, Ephb4, Fez1, Fos, Rbbp9, A630072M18Rik, STXBP3A,
Fam241a, Usp18, Fxyd3, Tha1, Zfp677, Klhl42, LOC100040601, Kdelr3, BC064078, 4930509E16Rik, Bpgm, Frem2, Hao1, Ly6g6d, Fap, Agl, Stard8, 5730453C05Rik, Irf6, Tvp23b, Ppip5k2, Ttr, Tent5a, Itgbl1, C030009J22Rik

Gene list: Dlx5 KO mouse GSE22381 sample 29
Study: GSE22381
